# BRD-K24515980_QL-XI-92_HA1E_24_h_3.33_um

Organism: Homo sapiens
Source: Harmonizome dataset LINCS L1000 CMAP Signatures of Differentially Expressed Genes for Small Molecules
Set type: small molecule perturbation
Association: gene-small molecule associations by differential expression of gene following small molecule perturbation
Measurement: gene expression by L1000 assay

Increased expression (32):
1060P11.3, C2CD5, CASP1, CFI, CTSS, DUSP22, DUSP6, ELK3, FOSL1, GLRX, HMGA2, IFRD2, JADE2, LAPTM4B, LYPLA1, MAN1C1, MFHAS1, MMD, NELL2, PDZK1IP1, PHLDA1, PLAT, PLIN2, PTPN4, SRC,
STX1A, SUZ12, TCN1, TGFBR2, TGFBR3, VCAN, XPO7

Decreased expression (50):
- ACTA2 (actin alpha 2, smooth muscle)
- ADIRF (adipogenesis regulatory factor)
- AEBP1 (AE binding protein 1)
- AREG (amphiregulin)
- ASS1 (argininosuccinate synthase 1)
- BMP2 (bone morphogenetic protein 2)
- CCL2 (C-C motif chemokine ligand 2)
- CHMP4A (charged multivesicular body protein 4A)
- CLU (clusterin)
- CNN3 (calponin 3)
- CPE (carboxypeptidase E)
- CRYAB (crystallin alpha B)
- CST6 (cystatin E/M)
- CYB5A (cytochrome b5 type A)
- DNAJB6 (DnaJ heat shock protein family (Hsp40) member B6)
- GATM (glycine amidinotransferase)
- GSN (gelsolin)
- H2BC5 (H2B clustered histone 5)
- HBB (hemoglobin subunit beta)
- HLA-DQA1 (major histocompatibility complex, class II, DQ alpha 1)
- HMGCS1 (3-hydroxy-3-methylglutaryl-CoA synthase 1)
- HSPB8 (heat shock protein family B (small) member 8)
- ICAM1 (intercellular adhesion molecule 1)
- IGFBP3 (insulin like growth factor binding protein 3)
- IGFBP5 (insulin like growth factor binding protein 5)
- IL1R2 (interleukin 1 receptor type 2)
- JUNB (JunB proto-oncogene, AP-1 transcription factor subunit)
- KLK6 (kallikrein related peptidase 6)
- LAMP3 (lysosome associated membrane protein 3)
- LGALS3BP (galectin 3 binding protein)
- LOX (lysyl oxidase)
- MAN1A1 (mannosidase alpha class 1A member 1)
- MGP (matrix Gla protein)
- MPC1 (mitochondrial pyruvate carrier 1)
- MTSS1 (MTSS I-BAR domain containing 1)
- NFKBIA (NFKB inhibitor alpha)
- P3H2 (prolyl 3-hydroxylase 2)
- PCP4 (Purkinje cell protein 4)
- PEG10 (paternally expressed 10)
- PLSCR3 (phospholipid scramblase 3)
- PLXND1 (plexin D1)
- PRPF4 (pre-mRNA splicing tri-snRNP complex factor PRPF4)
- PTN (pleiotrophin)
- RCAN1 (regulator of calcineurin 1)
- SCNN1A (sodium channel epithelial 1 subunit alpha)
- SELE (selectin E)
- SGCE (sarcoglycan epsilon)
- SULF1 (sulfatase 1)
- THSD7A (thrombospondin type 1 domain containing 7A)
- TMEM100 (transmembrane protein 100)
